Gene set: BRD-K42918627_GSK-2126458_MCF7_3_h_1.11_um
Species: Homo sapiens
Database: Harmonizome dataset LINCS L1000 CMAP Signatures of Differentially Expressed Genes for Small Molecules
Set type: small molecule perturbation
Association: gene-small molecule associations by differential expression of gene following small molecule perturbation
Measurement: gene expression by L1000 assay

Increased expression (73):
- 1060P11.3
- ACAA2 (acetyl-CoA acyltransferase 2)
- ADH1B (alcohol dehydrogenase 1B (class I), beta polypeptide)
- ADM (adrenomedullin)
- ALCAM (activated leukocyte cell adhesion molecule)
- ATF3 (activating transcription factor 3)
- BNIP3L (BCL2 interacting protein 3 like)
- C1S (complement C1s)
- CCL2 (C-C motif chemokine ligand 2)
- CCL8 (C-C motif chemokine ligand 8)
- CD163 (CD163 molecule)
- CD36 (CD36 molecule (CD36 blood group))
- CFD (complement factor D)
- CHMP5 (charged multivesicular body protein 5)
- COL11A1 (collagen type XI alpha 1 chain)
- CXCL10 (C-X-C motif chemokine ligand 10)
- CXCL9 (C-X-C motif chemokine ligand 9)
- DCN (decorin)
- DPP4 (dipeptidyl peptidase 4)
- ESRP1 (epithelial splicing regulatory protein 1)
- FHL1 (four and a half LIM domains 1)
- FOS (Fos proto-oncogene, AP-1 transcription factor subunit)
- FOXG1 (forkhead box G1)
- GCH1 (GTP cyclohydrolase 1)
- GRHL2 (grainyhead like transcription factor 2)
- HBP1 (HMG-box transcription factor 1)
- HLA-DQA1 (major histocompatibility complex, class II, DQ alpha 1)
- HLA-DQB1 (major histocompatibility complex, class II, DQ beta 1)
- HMOX1 (heme oxygenase 1)
- HPGD (15-hydroxyprostaglandin dehydrogenase)
- IGFBP5 (insulin like growth factor binding protein 5)
- IL1R2 (interleukin 1 receptor type 2)
- KLF9 (KLF transcription factor 9)
- LOX (lysyl oxidase)
- MAFB (MAF bZIP transcription factor B)
- MAGEA3 (MAGE family member A3)
- MAGEA6 (MAGE family member A6)
- MAN1A1 (mannosidase alpha class 1A member 1)
- MAN2B1 (mannosidase alpha class 2B member 1)
- MDK (midkine)
- ME2 (malic enzyme 2)
- MME (membrane metalloendopeptidase)
- MT1M (metallothionein 1M)
- MYOF (myoferlin)
- NAT1 (N-acetyltransferase 1)
- NUPR1 (nuclear protein 1, transcriptional regulator)
- P2RY14 (purinergic receptor P2Y14)
- PDCD4 (programmed cell death 4)
- PEX11A (peroxisomal biogenesis factor 11 alpha)
- PLA2G2A (phospholipase A2 group IIA)
- POLI (DNA polymerase iota)
- PRKAR2B (protein kinase cAMP-dependent type II regulatory subunit beta)
- PROM1 (prominin 1)
- PSD3 (pleckstrin and Sec7 domain containing 3)
- RGS1 (regulator of G protein signaling 1)
- RGS10 (regulator of G protein signaling 10)
- RNASE1 (ribonuclease A family member 1, pancreatic)
- S100P (S100 calcium binding protein P)
- SCGB2A1 (secretoglobin family 2A member 1)
- SCNN1A (sodium channel epithelial 1 subunit alpha)
- SLC19A2 (solute carrier family 19 member 2)
- SLC39A6 (solute carrier family 39 member 6)
- SMAD2 (SMAD family member 2)
- SPARCL1 (SPARC like 1)
- TERT (telomerase reverse transcriptase)
- TFPI2 (tissue factor pathway inhibitor 2)
- TGFBI (transforming growth factor beta induced)
- TMOD1 (tropomodulin 1)
- TSC22D3 (TSC22 domain family member 3)
- TWIST1 (twist family bHLH transcription factor 1)
- TXNL1 (thioredoxin like 1)
- VAV3 (vav guanine nucleotide exchange factor 3)
- VSIG4 (V-set and immunoglobulin domain containing 4)

Decreased expression (46):
B3GNT1 CDC25A CEACAM5 CEBPA CTPS1 CX3CR1 CXCL1 DKK3 EHD3 EIF5 EREG FEZ1 FTO GLS GLTP HAT1 HCAR3 IGKC IGL ISG20L2 JMJD6 KYNU LRP8 MAT2A MMP7
NIP7 PDGFA PDLIM5 PDZK1IP1 PECR PI3 PIK3C2B PLAC8 PLEKHB2 PLIN3 POLG2 POLR2I POU2AF1 PTGDS RASSF2 RSL1D1 S100A9 SLC6A14 SNAP25 ST6GAL1 TARBP1
